Organism: Homo sapiens
Source: Harmonizome dataset Tahoe Therapeutics Tahoe 100M Perturbation Atlas
Set type: drug perturbation
Association: gene-drug perturbation associations by differential expression of gene following drug perturbation
Measurement: gene expression by RNA-seq

Increased expression (100):
FTH1, CEMIP, PPDPF, FN1, VEGFA, MSN, TINAGL1, SLC45A4, CYB5R3, SEPTIN9, PCDH1, CDKN2A, STAT3, LAMA5, SHC1, SLCO4A1, CDK2AP2, LUZP1, PGAM4, EGR1, NTSR1, BCL3, CITED2, CYP1B1, KCTD12,
MAP3K11, ACER3, SYNPO, DDB2, CCNL1, MUC5AC, TMTC2, ZBTB20, MRPS6, PLAAT3, EFNA5, DHX34, RNPS1, HIVEP2, LRIG3, FOSL2, UACA, ZFP36, ANKH, REV3L, PHLDA1, SREBF2, SS18, PIGT, ACOX1,
LOC102724023, MIDEAS, ZNF146, IRAK2, RPL21, CACNG8, MED4, TGM2, NBEA, DPY19L1, CD46, CNOT3, SETBP1, AAMDC, PLPP3, CERK, NCEH1, ZBTB44, SH3PXD2A, TIPARP, B4GALT4, CWF19L2, YOD1, GRAMD1B, DNAJC24,
CREB3L1, PCMTD2, ETNK1, GALNT18, CAMK1D, PRRG1, APH1A, LIFR, SIK2, GPC6, DHRS3, EFHD2, RAB11FIP3, ZNRF2, ITGB5, AKAP9, NUCB2, TCAF1, CYB5B, MEF2D, APOBEC3C, KDM3B, FBXO28, NIPA1, CBR4

Decreased expression (100):
TIMP3 FLNB HSPA5 CD55 AHNAK IL1RAPL1 ENO1 PTMA MYOF TMSB10 UBC EMP1 HSP90B1 ITGA6 DPYD PGK1 ANXA1 CANX RBM39 CD44 MTSS1 ARL6IP1 NAMPT TMSB4X KRT17
CALU TRIO GAPDH RPS27A PODXL ARFGEF2 MYH9 ALCAM SLC35F3 MACF1 SULF1 ANXA2 RPS21 LMNA KCNMA1 PSD3 EZR ASPH HSP90AB1 CAV1 NAP1L1 PTK2 TPT1 ASAP1 GNAS
DDX60L ANO1 KDM3A TOP1 NPM1 S100A10 FUT8 SULF2 CALR GRB10 MARCHF6 HIVEP3 NAV2 ITGBL1 LDHA YWHAZ ST3GAL6 H1-0 DOCK5 ABI3BP ZMYND8 APLP2 KRT6A CDK6 MYO10
HNRNPU GARS1 APP RPS3 ZC3HAV1 ITGA2 ADAMTS6 RASAL2 B2M ADAMTS16 PRRC2C PRSS23 HM13 LAMC2 CAPN2 NUCKS1 CTNNA1 ATP1B1 TM4SF1 ZEB1 CDH11 RPL23 ASAP2 LAMC1 MORF4L2

Set: Vitamin K4_Hs 766T
Vitamin K4 perturbation in Hs 766T cell line (Tahoe Therapeutics)
